Set: L-689560
Species: Homo sapiens
Database: Enrichr library LINCS L1000 Chem Pert Consensus Sigs
Set type: genes differentially expressed after treatment with a drug or compound
Resource: https://maayanlab.cloud/sigcom-lincs/#/Download

Up-regulated or higher (247):
ABCG2, ACOX2, ACP5, ACTA2, ADGRG2, ADGRG6, ADIRF, ADO, AEBP1, AHSA1, AKAP12, ALCAM, AOPEP, ASPN, ATIC, BCHE, BCL2A1, BEX3, BGN, BID, BNC2, BUB1, C5AR1, CALCA, CALML5,
CAPN3, CCNF, CD93, CDC20, CDH1, CDH2, CDK5R1, CDKN3, CDS2, CEACAM5, CEACAM6, CH25H, CHL1, CHP1, CHST15, CHST2, CLEC11A, CLTC, CNP, COL10A1, COL11A1, COL14A1, COL5A1, COMP, CPT1A,
CRIP1, CRISPLD2, CSRP1, CST6, CXCL12, CXCL14, DCLK1, DDX10, DEPTOR, DIRAS3, DLC1, DLGAP5, DNAJA3, DOCK9, DPYSL3, EAPP, EDNRA, EDNRB, EFEMP1, EGR2, EGR3, EIF5, EMP2, ENDOG, EOGT,
EPHB2, EPYC, ESR1, FOSB, FRZB, FSCN1, FZD7, GALNT10, GNAQ, GPA33, GPD1L, GPI, GPR183, GPRC5A, GRAMD4, GRWD1, HMGCS1, HPRT1, HSPA2, HTRA1, ICAM2, ID1, ID3, ID4, IFI27,
IFRD2, IMP4, IMPDH2, INHBA, INHBB, ISLR, ITGBL1, JPT1, KIF18B, KIF20A, LAMP3, LHFPL6, LMCD1, LPCAT1, LRRC15, LTBP2, LXN, LYPD1, MAF, MALL, MCOLN1, MGP, MN1, MNAT1, MRPL57,
MYH10, MYH11, NDNF, NEFM, NETO2, NFIB, NOP14, NOP16, NR4A1, NR4A2, NR4A3, NRIP3, NSG1, NT5E, NTHL1, NUAK1, NVL, P3H2, PADI2, PCDH9, PCSK1N, PDE4B, PDE4D, PDLIM5, PER2,
PFAS, PFKFB3, PHKA1, PHLDA1, PHLDA2, PIP, PKM, PLAU, PLBD1, PLCE1, PLK1, PLN, PMVK, PNMA2, POLR2I, POLR3G, POLR3K, PON3, POSTN, PPP1R3C, PRKD1, PRPF4, PTBP2, PUF60, QPCT,
RAB15, RAD51C, RAPGEF5, RET, RFTN1, RGS4, RNF144A, ROBO1, RUFY3, S100A12, S100A7, S100A9, SACS, SATB2, SCEL, SCUBE2, SDC1, SEMA3C, SEMA4C, SFRP4, SHB, SLC1A1, SLC25A32, SLC26A2, SLC38A6,
SLC75A1, SLIRP, SNAPC1, SORBS3, SORL1, SPAG1, SPOCK2, SPRR2B, SPRY2, ST3GAL5, STEAP3, SUGCT, SULF1, TAGLN, TASP1, TEAD4, TEX10, TFDP1, TGFA, THBD, THBS1, THBS2, TIMM13, TIMM8B, TIMM9,
TLR4, TMEM185B, TP53I3, TREM1, TRIB2, TRIM14, TRPC1, TSPAN8, TSPYL5, TXNDC9, UBE2S, USP6NL, VANGL1, VCAM1, VDR, WDR43, WT1, ZBTB10, ZG16, ZNF331, ZNF586, ZNF593

Down-regulated or lower (242):
A2M, ABHD4, ACBD3, ACKR3, ACO1, ACSL1, ACSL3, ADH5, ADIPOQ, ADM, AKR1C1, AKR1C2, AKR1C3, ALDH1A1, ALDH6A1, ALOX5, ANKRD12, ANXA3, ANXA5, APLP2, APOA2, APOB, ARFGAP3, ASNS, ASS1,
ATF3, ATF4, ATP6V0E2, BEX1, BHMT2, BNIP3L, CAMK1, CAMK2N1, CAMKK2, CAST, CCDC86, CCL20, CCND2, CCNG1, CCNG2, CD52, CDK6, CDKN1C, CEP57, CETN2, CHAC1, CIDEC, CLDND1, CLEC2B, CLIC4,
CMPK1, COBL, COG5, COPA, CP, CPD, CPS1, CREB3L2, CXADR, CXCL10, CXCL8, DAB2, DDIT3, DDIT4, DEPP1, DNAJB9, DPM1, DRC9, DSG2, DSP, DUOX2, DYNLT1, DYNLT3, EGFL6, EIF2AK1,
EIF2S2, ENOPH1, ENPP2, F3, FADS3, FAM117A, FAM3C, FCHO1, FGG, FHL1, FOLR1, FOXF1, FSD1, FST, FTH1, FTL, GABRP, GDF15, GLRX, GLUD1, GLUL, GNAS, GOLGA8A, GOLGB1, GOLM1,
GRB10, GSDMB, GSTA1, GSTM3, HEBP2, HERPUD1, HGD, HILPDA, HK2, HLA-B, HLA-F, HLA-G, HMG20B, HMOX1, HSP90B1, HSPA5, HYOU1, ID2, IDH1, IFNGR1, IFT20, IGF2BP3, IKZF1, IL17RB, INSM1,
IQGAP2, KCNJ2, KCNK3, KDM3A, KLHDC10, KLHL24, KRT17, KRT19, LEP, LMO4, LOX, LRP2, LY6H, LYZ, MAN2A1, MAOA, MAOB, MAP7, MEIS1, MGST3, MKNK1, MMP12, MORF4L2, MPPED2, MXI1,
NCOA6, NDUFV2, NES, NEUROD1, NFATC3, NHERF1, NIT1, NKX3-1, NME5, NPC1, NT5DC2, NUPR1, OSER1, P2RY14, P4HA2, P4HB, PAPSS1, PARP8, PAX6, PDE8B, PDHX, PDIA4, PDIA6, PEA15, PERP,
PLA2G2A, PLIN1, PLOD2, PLTP, PSAT1, PSG5, PSMD10, PSMG2, RBP4, REG1A, REG3A, RGCC, RNMT, RPN2, RSL24D1, RTN2, SAR1A, SCD, SCGB1D2, SCGB2A1, SCGB2A2, SCRG1, SDCBP, SEC61G, SELENOF,
SERPINA3, SERPINB5, SFRP1, SGK1, SH3GL3, SLC1A3, SLC2A10, SLC6A8, SLCO4A1, SOD2, SPINK1, SSR4, STC2, STX3, STX8, SUN1, SYCP2, TAX1BP1, TENT5A, TF, TFF1, THAP12, TIMP4, TMEM176A, TMSB15A,
TNFAIP8, TRAM1, TSC22D3, TSKU, TTR, TXNIP, VAMP7, VNN1, VPS72, VTCN1, WIPI1, WLS, XPOT, YBX1, YME1L1, YPEL5, ZSWIM8
